Organism: Homo sapiens
Source: Enrichr library LINCS L1000 Chem Pert
Set type: genes differentially expressed after treatment with a drug or compound
Resource: https://clue.io/

Up-regulated or higher (39):
AASS, ADH5, AMDHD2, AP1M2, APOE, BSPRY, C11orf71, CACNG5, CCL25, CEP85, DCC, DGCR11, DICER1, DSG2, EHD2, EPOR, ESR1, GINS2, GPR22, HEMK1, HNF4G, HOMER2, HSP90B1, HSPH1, IGHM,
INTS3, IVNS1ABP, KIRREL1, MNAT1, MPC2, NOTCH1, NREP, PKLR, POLG2, PRCP, REEP5, SOX11, TRIM13, ZNF586

Down-regulated or lower (16):
ZNF821, ENOPH1, PIGF, TALDO1, ZNF329, HUNK, CASP10, ITCH, COX7C, KRT31, PDE4DIP, TANC2, ITIH4, SYNRG, GFRA3, CFAP68

Gene set: CPC013 HT29 6H-BRD-K41925105-10.0
